# Pemetrexed_NCI-H23

Organism: Homo sapiens
Source: Harmonizome dataset Tahoe Therapeutics Tahoe 100M Perturbation Atlas
Set type: drug perturbation
Association: gene-drug perturbation associations by differential expression of gene following drug perturbation
Measurement: gene expression by RNA-seq

Pemetrexed perturbation in NCI-H23 cell line (Tahoe Therapeutics)

Increased expression (100):
HSP90AB1 PABPC1 EEF2 HNRNPA1 KRT18 VIM TPM3 HSPA5 NPM1 MYH9 PRELID2 OGA ERRFI1 HSP90B1 PTMA FLNA PCBP2 PGK1 CRIM1 HNRNPU RPS4X KCNMA1 SNRNP200 TPM2 XPO1
ERO1A ANKRD36 CEP192 CEP250 YBX1 PLEC EIF4B KDM3A FAM168A UBE2H PDIA4 RPL37A EEF1G EEF1A1 TMEM165 DDX39B TRIO BBX CAMTA1 BNIP3L ESYT2 RPL3 HNRNPA2B1 HYOU1 CASC3
PREPL PFKP MAGEA4 SPTBN1 CSDE1 RAB6A KMT2E DYNC1H1 SMAD3 IQGAP3 CABIN1 PRPF8 MGAT5 NACA YY1AP1 PPP1R21 RPL4 RNMT RBM33 RPS3 AFDN NUMA1 ENO1 PNN GYS1
PFDN2 CDYL RPS18 HNRNPR RUSC2 HDGF CDK19 ZNF292 MAP2K1 NFE2L1 BTAF1 UBN2 HSPA8 SLC2A3 MACF1 PPP1R15A ARHGEF11 SPPL3 CNBP MSH6 COPA KDM7A UBA6 HOOK2 APLP2

Decreased expression (100):
- GAPDH (glyceraldehyde-3-phosphate dehydrogenase)
- AKAP12 (A-kinase anchoring protein 12)
- YBX3 (Y-box binding protein 3)
- OSMR (oncostatin M receptor)
- EGR1 (early growth response 1)
- PHLDB2 (pleckstrin homology like domain family B member 2)
- NABP1 (nucleic acid binding protein 1)
- KPNA4 (karyopherin subunit alpha 4)
- ACTG1 (actin gamma 1)
- RIMS2 (regulating synaptic membrane exocytosis 2)
- HERC4 (HECT and RLD domain containing E3 ubiquitin protein ligase 4)
- TFPI2 (tissue factor pathway inhibitor 2)
- PARP14 (poly(ADP-ribose) polymerase family member 14)
- SLC38A2 (solute carrier family 38 member 2)
- ELL2 (elongation factor for RNA polymerase II 2)
- RAB7A (RAB7A, member RAS oncogene family)
- ITGB1 (integrin subunit beta 1)
- TXNRD1 (thioredoxin reductase 1)
- THSD4 (thrombospondin type 1 domain containing 4)
- SMURF2 (SMAD specific E3 ubiquitin protein ligase 2)
- HMGA2 (high mobility group AT-hook 2)
- BPTF (bromodomain PHD finger transcription factor)
- CDK17 (cyclin dependent kinase 17)
- POTEF (POTE ankyrin domain family member F)
- EIF4G3 (eukaryotic translation initiation factor 4 gamma 3)
- FBXO11 (F-box protein 11)
- MTHFD1L (methylenetetrahydrofolate dehydrogenase (NADP+ dependent) 1 like)
- STC1 (stanniocalcin 1)
- ITPR2 (inositol 1,4,5-trisphosphate receptor type 2)
- VCL (vinculin)
- LOC102724023 (glutamine amidotransferase class 1 domain containing 3B)
- IGF1R (insulin like growth factor 1 receptor)
- PDE10A (phosphodiesterase 10A)
- TAS2R14 (taste 2 receptor member 14)
- PNPT1 (polyribonucleotide nucleotidyltransferase 1)
- STAT1 (signal transducer and activator of transcription 1)
- NF1 (neurofibromin 1)
- NIPBL (NIPBL cohesin loading factor)
- TANC2 (tetratricopeptide repeat, ankyrin repeat and coiled-coil containing 2)
- DNAH14 (dynein axonemal heavy chain 14)
- IFI6 (interferon alpha inducible protein 6)
- ITGA2 (integrin subunit alpha 2)
- EML4 (EMAP like 4)
- NCOA7 (nuclear receptor coactivator 7)
- ASH1L (ASH1 like histone lysine methyltransferase)
- EIF2AK2 (eukaryotic translation initiation factor 2 alpha kinase 2)
- EGFR (epidermal growth factor receptor)
- R3HDM2 (R3H domain containing 2)
- ATF6 (activating transcription factor 6)
- EXT1 (exostosin glycosyltransferase 1)
- SPRED2 (sprouty related EVH1 domain containing 2)
- WNT2B (Wnt family member 2B)
- PITPNC1 (phosphatidylinositol transfer protein cytoplasmic 1)
- SENP6 (SUMO specific peptidase 6)
- PLSCR1 (phospholipid scramblase 1)
- TM4SF1 (transmembrane 4 L six family member 1)
- PRH1 (proline rich protein HaeIII subfamily 1)
- E2F3 (E2F transcription factor 3)
- GNB1 (G protein subunit beta 1)
- PDLIM5 (PDZ and LIM domain 5)
- SETX (senataxin)
- CALD1 (caldesmon 1)
- HLA-B (major histocompatibility complex, class I, B)
- SYNE2 (spectrin repeat containing nuclear envelope protein 2)
- KLF6 (KLF transcription factor 6)
- CCND1 (cyclin D1)
- SLC4A7 (solute carrier family 4 member 7)
- SPIDR (scaffold protein involved in DNA repair)
- TFPI (tissue factor pathway inhibitor)
- PHF14 (PHD finger protein 14)
- TRIP12 (thyroid hormone receptor interactor 12)
- PHF3 (PHD finger protein 3)
- IFIH1 (interferon induced with helicase C domain 1)
- NR4A3 (nuclear receptor subfamily 4 group A member 3)
- CAVIN1 (caveolae associated protein 1)
- NFE2L2 (NFE2 like bZIP transcription factor 2)
- SEMA3C (semaphorin 3C)
- CRK (CRK proto-oncogene, adaptor protein)
- VMP1 (vacuole membrane protein 1)
- POGZ (pogo transposable element derived with ZNF domain)
- EHBP1 (EH domain binding protein 1)
- ARPC2 (actin related protein 2/3 complex subunit 2)
- DDX5 (DEAD-box helicase 5)
- INTS6 (integrator complex subunit 6)
- PMP22 (peripheral myelin protein 22)
- ST7L (suppression of tumorigenicity 7 like)
- PTPN12 (protein tyrosine phosphatase non-receptor type 12)
- ZNF644 (zinc finger protein 644)
- ZSWIM6 (zinc finger SWIM-type containing 6)
- PHLDA1 (pleckstrin homology like domain family A member 1)
- RIGI (RNA sensor RIG-I)
- AHNAK (AHNAK nucleoprotein)
- IER3 (immediate early response 3)
- FAF1 (Fas associated factor 1)
- PDE4D (phosphodiesterase 4D)
- SRGAP1 (SLIT-ROBO Rho GTPase activating protein 1)
- ZNFX1 (zinc finger NFX1-type containing 1)
- ERC1 (ELKS/RAB6-interacting/CAST family member 1)
- DENND5B (DENN domain containing 5B)
- THOC2 (THO complex subunit 2)
